# A549 DECITABINE 1ΜM 72H

Organism: Homo sapiens
Source: Enrichr library Sciplex Drug Perturbation Signatures 2025
Set type: genes differentially expressed after treatment with a drug or compound
Resource: https://jaspar.elixir.no/

Up-regulated or higher (500):
TMTC2 ATAD2B LOXL2 PYGL FCGBP UGCG LCOR P4HA1 LYRM4 GPRC5A SUCO FBXW4 EVA1C MMAB CFDP1 SND1 MED13L LGALS3BP RHOQ IGFBP3 LIMCH1 XPR1 ZNF638 SP3 CACNA2D1
KCMF1 TNS1 GGNBP2 FBXL20 FAM13A PLOD2 PLPP3 TMEM164 CYP2S1 SP100 ZNF518A PMEPA1 TENT5A ERC1 ACBD3 TCF7L2 MTUS1 MLLT3 EIF3K SETD5 BMPR1B NCOA3 SLC4A7 ERGIC1 VMP1
DCAF10 PNISR BASP1 ZNF704 UNC13B SETD3 RALGPS2 SEC24A GFPT1 LPGAT1 MTCL1 ZNF532 SRGAP1 EVI5 OSBPL3 PON2 ZFYVE9 UTRN SPRED2 SPATS2 LUC7L SCAMP2 DARS1 ITGB5 MTHFD1L
CPT1A FANCL GGA2 CSGALNACT1 ITPRID2 RILPL1 PDE10A NCOR2 CRTC3 LRMDA RAB3GAP1 DPY19L1 ZNF33B GRAMD1B AKT3 AKAP9 NUCB2 TENT4B LRP1B NBPF15 PDE7A GABRB3 ACBD6 SLC23A1 GAREM1
PARD3 TAOK1 RAB11FIP1 ADAM17 UBASH3B UBE2D3 BCLAF1 RHPN2 IP6K2 MACROD2 ECPAS DYM LMNA CYTH1 FNBP4 CCNJL RDX RNF130 DTD1 BTBD9 IBTK CRLS1 CACNA1D EZR PTPRJ
UBE2E1 TXNDC15 RAPGEF1 ARHGAP26 TMEM263 ZZZ3 COP1 SHTN1 ETV6 CAAP1 ZMYND8 ATP11A SEPTIN9 RALGAPB CD109 FOSB MED13 PRKAA1 USP9X METTL16 TTC39C MUC5AC RIN2 NEB AKAP12
SKIC3 LRPPRC TNRC6B ANKIB1 BRD4 SCARB1 NUP88 ELK4 ETFA CHD6 TMEM65 AP1G1 PIP5K1A MYADM FRMD4A CTBP2 OSMR PTGS2 RNF24 RBPMS UNC5D BHLHE40 MYO1D DENND4C XRRA1
P3H2 ZBTB38 LARGE1 SLC39A11 ORC5 CAPN8 XBP1 MDM2 UPF2 ETNK1 TENM3 NRP1 NCOR1 SPIDR DENND5B KDM6A GOLPH3 ARFGAP3 UBE2H ITSN2 SH3RF1 GLIS3 GNAQ FAM177A1 RAP1GAP2
PTPRM FBXW7 FHIT GRB10 CUX1 ATXN10 FSTL4 MUC5B PARD6B PTK2 UBR4 ITGAV ARHGAP12 NT5DC3 DIP2B TAFA5 FAM107B AVL9 LRIF1 SCAPER SLC16A1 CHGB CSNK2A2 GPCPD1 ARFGEF1
MEF2A PYGB HNRNPC ERN1 CP SHLD1 MUC16 NEMF BRAF YIPF4 GOSR1 CD46 GSR TRIM66 MORF4L2 PAPPA RC3H1 MARCHF7 LONP2 ARF1 ELL2 MAP3K5 ZMYM2 SMAD2 APPBP2
SLC38A2 ENOX2 DIP2C USP34 INO80 SVIL SLC2A3 UBE3C FNDC3A ACTR2 PLEKHH2 TUBD1 SENP6 FAR1 CD55 PSME4 TBC1D5 ZFR PCCA PLEKHA1 SRSF4 CYFIP1 SAMD4A GORASP2 FILIP1
DHRS3 PIBF1 UBE2G2 CCNY DGKD CYB5B CEP350 MFSD12 GOLGA3 ZNF609 TBC1D8 TRIM27 SRPK2 XPO5 HDAC8 ARID4B ARID1A WASF2 HIPK2 KIAA1671 TBC1D32 FMNL2 MAP2K4 ATXN7L1 NR4A1
GRK5 DOCK5 MICU1 AXL CPEB4 NKTR ACOX1 TACC2 ESYT2 THSD4 OSBPL10 CNNM2 RORA IPO7 ATP9A QTMAN ENOSF1 CACNG8 SEPTIN6 RPH3AL FA2H MUC13 HLCS NCOA6 CUL4A
ERC2 KDM4B REV3L NOSTRIN SH3D19 PCED1B ZNF367 GAB2 ABCC4 NBAS PRKCA SH3BP5 PDXDC1 TNKS MAP4 FOXK1 AGAP1 SLC25A25 DLGAP4 RAB1A GPRIN3 MED27 MAML3 PPP2R5E ATF7IP
PRKD1 FRMD8 CNTNAP3B ZCCHC7 HM13 SMURF2 TJP1 ABTB2 ABHD17C FAF2 HIP1 TSC22D1 HEATR5B AGFG1 ARHGAP35 RFX2 ASH1L ITGA3 SLC30A5 STX5 NSD1 SOAT1 SEC14L1 CSTPP1 ADAM10
TLE1 MORF4L1 SLC35F5 FBXW8 FYCO1 RNASE12 SEC24B HNRNPUL1 PATJ NEBL UBE2O RICTOR KIF16B ZFP36L1 DNHD1 PAN3 SMOX KLHL28 TOM1L2 IFT81 MAPK8 BAIAP2L1 CUL5 CTNNA1 PCNX1
BAZ2B ABL1 RCOR1 PDZD8 URB1 TFPI USP42 CEMIP DOCK1 FOCAD UACA SANBR USP7 CD58 FNDC3B EFNA5 TRPC4AP NUP98 ABHD3 ZBTB4 YY1AP1 CASK AKAP13 BMP6 AZIN1
ZNF496 PIK3C2A MYO1E CREB1 UBE2K TANC2 NEK9 FAT1 UBE2E2 NRG1 TANC1 PRKAR2A KDM4C TOP1 PLD3 DNPEP MON2 USP8 ATP2A2 KIAA1217 PPP2R3C KLF6 GSAP KCNK6 SYAP1
SMURF1 ITGB4 ACSL3 PHC3 GOLGA4 RPS9 WSB1 SHANK2 MYO6 PARP4 SEC61A1 NPAS2 RARRES1 RPL13A TESC TTC17 KMT5B UTY GMDS EPS8 GNGT1 FNBP1 SERINC5 SCFD1 KANSL1
DCAF6 RBM39 EPB41 SEC31A MSI2 ABLIM1 DPP8 EXT1 ZNF407 FOXP1 ARID1B SLC35E3 ITCH MCU ZNF280D PITPNC1 CCDC88A LGR4 MRTFA VPS54 KDM2A THADA MARCHF6 TOR1AIP1 RNF19A

Down-regulated or lower (500):
COX8A ARHGAP18 BCAS3 PRMT1 SLC7A5 CBX5 ADD1 ZDHHC21 PLCB1 PRC1 MGST3 GPBP1 MGST1 FLNA JPT1 ABCC2 SUZ12 HGD AKR1B1 QSER1 PLCXD3 CNTN1 SPECC1 TUBB EIF3A
SNRPB LAMC1 RPL19 KCTD15 FBLIM1 TXN2 SLX4IP RPS19 COLGALT1 ANAPC5 RPS11 KIF18B POLR2A PPM1G POLK PTEN CEBPZOS IARS1 CCND1 PCDHB16 NSMCE4A SLC2A6 CCND3 CYP24A1 UVRAG
PSPH ASPH RPS4X INVS HSPD1 CENPK KPNA3 JUP DNA2 POM121 TAF3 HJURP CHD3 ZFP36L2 PTMS NFIA GPC6 FANCA ANKRD11 SQLE NPLOC4 ACLY TP53 TLN1 ENO1
PHF3 TBC1D14 SYNJ2 GINS1 RND1 PKP4 CST3 KARS1 SCN8A LRP10 DCTN2 PKM PHACTR4 S100A6 ADRM1 FOXM1 PTGES3 RBL1 AKR1C3 RCOR3 VKORC1 PROC ANKRD44 ADCY9 EMC3
XRCC5 DIAPH2 IQGAP2 AARS1 CHAF1A UBL4A PLD5 TUFM SPAG9 KIF20B CAMK2D CLCN3 MPG ARHGAP11B ATAD2 POLR2L HNF1A PTPRG TNFRSF10A TRAPPC9 HACD3 HIF1A UQCC1 ADAM15 TNS3
IGSF11 KATNBL1 GPS2 ATAD5 TOMM70 AKR1B10 PSMD1 SLTM SREBF1 WDHD1 RPS17 BICDL1 PDE7B MSRB3 ZNF567 GPX2 MRPS34 FGD6 TOMM40 SH3RF2 YWHAE EMC10 CHD9 TRAM1 NOP58
MYL6 GRIN2B MKI67 SMAP1 TOP2A COX4I1 ACACA FBXO17 LRPAP1 MCM4 LDHB ATOSA MYO18A CALR PDE4B FBXL17 EPB41L5 ZC3H3 PDE3A PPFIA1 FTH1 EPHX1 SERBP1 HECTD1 SPTBN1
HSPA4 BNC2 PRR14L GLYR1 TAF15 SYT1 YWHAB ZDHHC17 RAD18 ARHGAP24 SETBP1 CLSPN PALS2 HSD17B11 MRPL58 PRIM1 CD81 RPS29 BAZ1A CELF1 PRKDC SLC31A1 ST6GAL2 SMARCC2 S100A10
ELP4 ZSWIM6 CENPP P3H4 ABTB3 ST8SIA4 RAB10 WWC1 KRT8 PTPN12 GPHN ERP29 PPP3CA PSME3IP1 CPLX2 UNK MED9 POLR1A TPR SET TRPM7 BSG BRCA1 GRINA MRPS18B
RBM26 ESCO2 BCAT2 CENPF CD151 SF3B2 UGGT1 AMIGO2 CFLAR NPTN ACTR3 RSPO3 KDELR1 UBE2R2 ROCK2 FRAS1 ELOB IDI1 DZIP1 SCD IGFBP4 CCNI LOC112694756 TMBIM6 TCF12
HNRNPU ASAP1 ULK1 TUBGCP2 EPB41L1 PSME3 CA12 RPN2 SLC7A11 ATE1 ALDH3A1 CNKSR2 MYBL2 SLC3A2 MIS18BP1 ARPC2 RPL12 RHOC RAD21 GAPDH MCM10 KPNA6 KRT81 GPATCH8 CD2AP
ALDH1A1 DST PDE4D SNRNP200 KTN1 ZCCHC10 NDUFS8 MRPL13 S100A4 SHOC2 PCSK5 DIS3L2 MFHAS1 NQO1 WDR62 KIF5B KNTC1 SLC38A1 HSP90AB1 GNE ELOF1 BMPR1A MYO19 PLAA M6PR
ICE2 RRM1 FANCI RPL28 SYNE2 KIF23 EXOC6B FAM222B SLC6A6 HDAC4 ADCY6 PEBP1 NUP153 RPL29 ACTN4 AKR1C1 ABCC1 RPS5 DSG2 RBM14-RBM4 PPP1R9A FTL CLU DNMT1 PRIM2
BRI3BP BLTP2 RBFOX3 RPSA NSD2 STX8 PPP6R2 ABR TAOK3 DDX54 ZBTB20 TMPO EXOC4 AKAP1 H1-3 TXNRD1 TMEM97 COX5A TPI1 CAPNS1 ARL6IP1 MLH3 NUDC PLCH1 CHCHD3
UBB RNF220 NCEH1 TKT LARP1 CUEDC1 CCT7 BRIP1 R3HDM2 PNPT1 SLC1A5 CTSA SAE1 ATP5MC1 PLEC AHNAK2 PRDX1 MRPS11 CCT4 DNAJC5 LIMD1 DOCK10 SQSTM1 CLIP2 RAD51B
NRCAM SFPQ PPP2R2C TCOF1 SFTPA2 SLC12A2 WWOX RPL31 KRT7 ANXA2 SYNGR2 ATP8B1 YWHAG B4GALT1 XPC MUSK PPCDC ANXA1 SNX24 MTA3 FMN1 PA2G4 PUM3 TSC2 PCDH9
RPL35 USP25 CEP128 FADS2 VEZT ISG20L2 PTGR1 PLEKHA6 EIF4G1 APP WWTR1 RPS2 EEIG1 ZRANB3 TEAD1 TIMELESS AURKA POLA1 IGF1R RDH11 KIF1C DDX42 ARHGEF11 FXYD5 GCLC
RAP1B GSTP1 TMSB4X NR6A1 AOPEP PRR11 SCN9A HSP90AA1 KRT18 SKA2 TNPO2 TENT2 PFN1 DSTN DBI RAPH1 ANP32B VPS13D SMARCA4 PLCE1 CALD1 PPP1CB PUM2 PHGDH HACD2
VPS13C OLA1 MLXIP SMC4 AKR1C2 CSE1L SRBD1 CLDN2 RARB MYBBP1A NPRL3 PTBP3 ATRX XRCC6 MSN B4GALT5 EPB41L4A CTSD FCHO2 DLG1 ATXN3 TNRC6A CAPZB RBMX APBB2
ATP5F1B SSH2 MEGF9 ARL15 TBL1XR1 ASPM NUCKS1 SIN3A THSD7A RNF34 EIF5B IDH1 SLC7A7 LDLR RFWD3 ZNF394 TM4SF20 MLLT10 EHBP1 AP1M2 DCBLD2 SF3B1 RPL5 RPL23 NCOA7
